TMEM104
Homo sapiens, Harmonizome dataset LINCS L1000 CMAP CRISPR Knockout Consensus Signatures

transmembrane protein 104.  (NCBI Entrez Gene Database, 54868)

Link: https://ncbi.nlm.nih.gov/gene/54868
Set type: gene perturbation
Association: gene-gene associations by differential expression of gene A following perturbation of gene B
Measurement: gene expression by L1000 assay

Increased expression (249):
SIRT3 MAP7 CXCL13 JCHAIN AKR7A2 NFATC3 CD40 ID1 CSRP3 HPGD AKR7A3 CXCL9 VCAM1 PCP4 HOPX GLOD4 CD52 H1-0 CXCL10 CXCL11 TMEM106C TPSAB1 CD9 CHI3L1 CHKB
TMEM106B RPA3 GJA1 ACP5 RHOB CST7 PDGFRA ENPP2 HMGN4 GLO1 BOLA1 BANK1 CETN2 PDGFC NUPR1 PRSS3 SPINT2 CD69 IMPA2 CYBRD1 C1QA CLC FZD5 RNASE6 PPP3CB
COA3 CPA3 GALNT1 ENPP4 DNAJA3 TNNT1 TST PPP1R3C ACTL6A NUSAP1 PRSS8 GUCY1A1 HNMT ALDH5A1 CLGN SPINT1 RNASE1 XIC RNF5 DCXR PLPP3 VAMP8 COL4A3 DDX60 CCNA2
FST RBX1 ANG GUK1 CDC20 GNAO1 NFE2L2 PON3 GABARAPL2 CBR4 AMDHD2 CKS1B GSTA4 CEACAM6 SERPINI1 CEP15 PRUNE1 ERI2 CLEC10A SDC4 LSM2 KYAT3 SRP9 GLS TAX1BP3
ANXA4 POLR3K CLIC3 CPB1 DPYSL2 MAD2L1 TMEM165 MSMO1 NPY ATRAID GSTM3 LTBP1 ISG15 GZMA DCK GCHFR GINS1 NTHL1 FIS1 PLA2G4A GALNT3 PRDX2 CTSK RAD23B KLHDC3
OIP5 ZDHHC4 VPS72 SGCB PHYH NSL1 DSC2 APOBEC3G ADAMDEC1 XCL1 EIF2AK2 PHLDA1 ADRA2A TTLL1 ICA1 ORC4 PAK1 PFKL PHACTR2 MAP3K5 IDO1 ID3 CCNB2 BIRC3 SFTPB
DAZAP2 CRCT1 FMO5 TIPRL CCL13 SLC38A1 ECHDC2 PTP4A1 PCK1 ALDH3A2 SULF1 ACTA1 MAT2B G3BP1 SRD5A1 PMM1 RARRES2 C1RL TMEM14A VKORC1 CLEC7A LGALS2 IFITM1 MXRA7 SKIC8
SH3BGRL KRT16 HLA-DPA1 ESRP1 DLGAP5 EPB41L4B MICAL2 RPS5 NLRP2 APOBEC3B IFI35 EPHX2 NUDT1 LYZ SPTSSA THY1 PPP2R3C CDHR5 TMEM38B SMCO4 TMEM230 POP4 ENC1 SORT1 S100P
GZMB RAB38 BIRC5 ADSL CDKN2C GBP1 CCL5 COX7A2L IFIT1 SELENOP DNAJC12 CRYL1 HAX1 PENK MGAM QPCT ITM2B MAPK1 ITGAE SNX3 STAP2 SAMSN1 TCEAL1 NBL1 CDC42
RCN2 ACAA2 MCM6 ZNHIT1 RER1 FXYD3 CHIC2 SUMO1 DHRS1 MRPS16 SNX11 CBY1 OAT KCNK3 RANBP1 PALLD ACOT7 TRMT5 PEX11B TCF21 MMP12 GCA CD8A LDOC1

Decreased expression (249):
C3, PUF60, SCD5, CXCL8, LGALS13, PTK2, MTUS1, CXCL1, SCGB2A2, ASRGL1, CASP2, RPS4Y1, CX3CR1, ELOVL2, CNOT4, GNAS, EEF1D, HSPA1A, PTDSS1, TGFBR3, MCAM, INSR, SCGB2A1, APOD, MGLL,
ABLIM1, SNCA, RGS5, NR2F2, TFF3, SRPX, LRP4, PODXL, PRRG1, AQP3, EIF2S3, IFI16, TCN1, PABPC4, ALDH1A1, RARRES1, KLK10, LAMB1, TIMP4, KRT23, DDX21, ATP1A2, OPHN1, OXTR, CARMIL1,
RELN, TXN, ITIH5, PNN, MSN, KANK1, CRK, PROM1, SPTBN1, NRCAM, AKAP12, IGF1R, BTG2, TMEM255A, LHFPL6, OLFML2A, MFAP5, EIF6, IKBKE, ARHGAP32, UCP2, SNRNP70, ASAP1, PABPC3, DST,
PFKFB3, RSRC2, FXR1, BAG3, HEATR1, ELK3, SERPINA3, DDX11, SCRIB, ABCA8, FGF1, PCDH9, GOLGA8A, RET, SORL1, LRRFIP1, NOLC1, DTX4, TFPI2, ABCG2, MAGEA3, SLC20A1, LIPG, MKNK2, TAC1,
SCGB1D2, CYP1A1, CHD7, HNRNPA1, NLGN4X, SLC35G2, DDX3Y, NID2, GLDC, HSPA8, CALCA, NINJ1, TCF7, USP7, IPO13, DDR2, TNC, ECPAS, SAMD4A, PLXDC1, STK10, CCL20, PCSK5, TENT5A, EGR1,
WFDC2, EIF5B, ST3GAL6, DCLK1, TIMM22, PTCH1, SEC14L1, ELF1, THBS4, PDGFRL, FXYD5, RUNX3, TNFRSF10B, EDN3, HSP90AA1, SLC1A3, SERPINB2, NOTCH2NLA, THSD7A, CNTNAP1, TRPM3, IL6, ARHGAP29, RBM25, L1CAM,
LYN, ASPH, PRAME, ZYX, DNAJC2, MPPED2, HEY1, TEX10, LGALS3BP, CHST7, PMAIP1, SYBU, PLIN3, RCAN1, IL6R, SAFB2, BRD2, UPK1B, MYOF, FGF9, ANKRD11, BHLHE41, FCGBP, SUSD6, NPAS2,
TPPP3, MPDZ, LCN2, FNDC3B, CDH2, SYNM, TRIM32, TRIP6, DMD, ASS1, GREB1, ANXA1, PKD1P1, HSF1, KDM5D, CNR1, DYNC1H1, FRY, TBC1D4, ARHGEF40, ENTPD4, CAST, GSR, LMO2, CNTN1,
NRXN3, MYH11, CD93, ACSBG1, GOLGA8H, EIF5A, GALNT2, ABCA1, SAT1, CA12, DNAJB4, HNRNPL, LRP8, MSX1, CASP10, IGF1, ALDH1A3, PTN, MEG3, STC1, CMAHP, FABP4, KMT2A, CDC25A, MAOB,
CHRDL1, PELI1, AKR1B1, DBN1, ADGRG2, HSP90AB1, CPEB1, RRAD, HLA-B, TNFSF10, ADAMTS1, HSPB8, ADCY1, SRPX2, PLAT, ADAM10, CDH6, ZFC3H1, OLFM1, HOMER1, SLC43A3, DCP1A, GALNT6, PLAAT3
